pentoxifylline-7319
Homo sapiens, Harmonizome dataset CMAP Signatures of Differentially Expressed Genes for Small Molecules

Set type: small molecule perturbation
Association: gene-small molecule associations by differential expression of gene following small molecule perturbation
Measurement: gene expression by microarray

Increased expression (100):
- ACTG2 (actin gamma 2, smooth muscle)
- ACVR1B (activin A receptor type 1B)
- AKAP7 (A-kinase anchoring protein 7)
- ALPK1 (alpha kinase 1)
- AMBRA1 (autophagy and beclin 1 regulator 1)
- APC (APC regulator of Wnt signaling pathway)
- APLP2 (amyloid beta precursor like protein 2)
- ARTN (artemin)
- ATP7A (ATPase copper transporting alpha)
- BICD1 (BICD cargo adaptor 1)
- CACNA1A (calcium voltage-gated channel subunit alpha1 A)
- CADM3 (cell adhesion molecule 3)
- CBL (Cbl proto-oncogene)
- CCL21 (C-C motif chemokine ligand 21)
- CD40 (CD40 molecule)
- CD6 (CD6 molecule)
- CDK3 (cyclin dependent kinase 3)
- CIB2 (calcium and integrin binding family member 2)
- CSPP1 (centrosome and spindle pole associated protein 1)
- CTNND2 (catenin delta 2)
- CXCR2 (C-X-C motif chemokine receptor 2)
- DENND4A (DENN domain containing 4A)
- DUSP10 (dual specificity phosphatase 10)
- DUSP8 (dual specificity phosphatase 8)
- ELOVL5 (ELOVL fatty acid elongase 5)
- EPPK1 (epiplakin 1)
- ERP44 (endoplasmic reticulum protein 44)
- FLJ21369
- FOXG1 (forkhead box G1)
- GLRX3 (glutaredoxin 3)
- GPR107 (G protein-coupled receptor 107)
- GRK2 (G protein-coupled receptor kinase 2)
- H2AJ (H2A.J histone)
- HHEX (hematopoietically expressed homeobox)
- HNF1B (HNF1 homeobox B)
- HOXA2 (homeobox A2)
- HOXA4 (homeobox A4)
- IFFO1 (intermediate filament family orphan 1)
- IL24 (interleukin 24)
- IZUMO4 (IZUMO family member 4)
- JMJD6 (jumonji domain containing 6, arginine demethylase and lysine hydroxylase)
- KCNAB2 (potassium voltage-gated channel subfamily A regulatory beta subunit 2)
- KLHL20 (kelch like family member 20)
- LRRC61 (leucine rich repeat containing 61)
- LSM4 (LSM4 homolog, U6 small nuclear RNA and mRNA degradation associated)
- MAP2K5 (mitogen-activated protein kinase kinase 5)
- MAPK11 (mitogen-activated protein kinase 11)
- MARS1 (methionyl-tRNA synthetase 1)
- MINDY2 (MINDY lysine 48 deubiquitinase 2)
- MINDY3 (MINDY lysine 48 deubiquitinase 3)
- MMP16 (matrix metallopeptidase 16)
- MYRF (myelin regulatory factor)
- NDE1 (nudE neurodevelopment protein 1)
- NEK11 (NIMA related kinase 11)
- NF2 (NF2, moesin-ezrin-radixin like (MERLIN) tumor suppressor)
- NINJ1 (ninjurin 1)
- NOD1 (nucleotide binding oligomerization domain containing 1)
- NR4A1 (nuclear receptor subfamily 4 group A member 1)
- OLFML3 (olfactomedin like 3)
- OSBP2 (oxysterol binding protein 2)
- PDCD6 (programmed cell death 6)
- PDE4D (phosphodiesterase 4D)
- PDE6C (phosphodiesterase 6C)
- PDLIM3 (PDZ and LIM domain 3)
- PPIL2 (peptidylprolyl isomerase like 2)
- PRKAR2A (protein kinase cAMP-dependent type II regulatory subunit alpha)
- PTPN21 (protein tyrosine phosphatase non-receptor type 21)
- RAD51B (RAD51 paralog B)
- RBBP9 (RB binding protein 9, serine hydrolase)
- RELB (RELB proto-oncogene, NF-kB subunit)
- RGS10 (regulator of G protein signaling 10)
- RGS14 (regulator of G protein signaling 14)
- RRN3P1 (RRN3 pseudogene 1)
- SARM1 (sterile alpha and TIR motif containing 1)
- SCN10A (sodium voltage-gated channel alpha subunit 10)
- SCN1B (sodium voltage-gated channel beta subunit 1)
- SEMA4G (semaphorin 4G)
- SIPA1L3 (signal induced proliferation associated 1 like 3)
- SLC12A8 (solute carrier family 12 member 8)
- SLC3A1 (solute carrier family 3 member 1)
- SLC46A3 (solute carrier family 46 member 3)
- SLC6A8 (solute carrier family 6 member 8)
- SLC9A5 (solute carrier family 9 member A5)
- SRSF6 (serine and arginine rich splicing factor 6)
- SYNJ2 (synaptojanin 2)
- TAF9B (TATA-box binding protein associated factor 9b)
- TAPBP (TAP binding protein)
- TBC1D22A (TBC1 domain family member 22A)
- TEDC2 (tubulin epsilon and delta complex 2)
- TIAM1 (TIAM Rac1 associated GEF 1)
- TLE3 (TLE family member 3, transcriptional corepressor)
- TMEM53 (transmembrane protein 53)
- TMEM63A (transmembrane protein 63A)
- TNFSF9 (TNF superfamily member 9)
- TPM2 (tropomyosin 2)
- TSNAXIP1 (translin associated factor X interacting protein 1)
- TUBA4B (tubulin alpha 4b)
- VIPR2 (vasoactive intestinal peptide receptor 2)
- VWA5A (von Willebrand factor A domain containing 5A)
- ZZEF1 (zinc finger ZZ-type and EF-hand domain containing 1)

Decreased expression (98):
ACBD4, ADAMTS1, AEN, AKR1B1, ALDH3A1, ANXA2P3, APLP1, APOC1, ARHGAP24, ARHGDIB, ARHGEF9, ATP10D, ATXN2, BAK1, BEX1, BIRC3, C11orf71, CACNB3, CAND2, CCDC68, CCP110, CCRL2, CDK5RAP2, CDKL3, CDKN2AIP,
CHCHD7, CNN2, CWF19L1, CYP17A1, DCP1A, DHX8, DLK1, EAF2, EFNA3, EGF, ERCC2, EXTL3, F3, FAABTP, FBXL15, FIG4, FSD1, GCNT2, GJC1, GPATCH2L, H4C4, HOXC8, HSD3B2, IGFBP2, KCTD20,
KLHL3, KMT5A, MANBA, ME3, MMP9, MOXD1, MPI, MRPL44, MXRA8, NFE2L3, NFKBIE, NFS1, OGDHL, OTUB2, PAIP2B, PDGFRL, PLA2G15, POLR3D, PPP4R3B, PRICKLE3, PSKH1, RAD51AP1, RMND1, RNF125, RPAP2,
SALL2, SELENOP, SLC37A1, STAR, STK16, TMEM183A, TMEM212, TMEM62, TMEM8B, TNFSF12, TNNI3, TRABD, TSKU, USP6NL, VEZT, WDR91, WFS1, YY2, ZBTB44, ZC3H12A, ZNF273, ZNF510, ZNF668
